Organism: Homo sapiens
Source: BioGRID ORCS
Library: Human CRISPR Library v.1.1 (CRISPRn, knockout, Cas9)
Format: Pool, negative selection
Genes scored: 17995
Analysis: BAGEL
Hit criterion: Score.1 (Bayes Factor) > 0.0
Study: Behan FM (2019), PMID 30971826

Hits (1735):
WDR43 CPSF3 WDR33 COPS5 WDR1 COPB2 VCP COPB1 USP5 CKAP5 UBR4 CDK1 UBL5 CDCA5 UBE2I CDC7 UBA52 CDC27 UBA5 CCT8 U2AF1 CCT6A TYMS CCT3 POLR1F
CCNK TUBGCP4 CARS1 TUBG1 SPOUT1 TUBB CFAP298 TUBA1C BIRC5 TUBA1B BCL2L2-PABPN1 TSR1 BANF1 TRNT1 AURKB TRMT112 ATR TRAPPC3 ATP6V1B2 TRAPPC1 ATP6V1A TOP2A ATP6V0D1 TONSL ATP6V0C
TICRR ATP2A2 THOC2 ARPC4 TCP1 ARL2 TBL3 ARIH1 SS18L2 ARF4 SRSF7 AQR SRSF3 ANAPC10 SRSF2 ALG2 SRP54 ALG1L1P SRP19 ACTR2 SPC24 ACTR1A SOD1 ACTR10 SNUPN
ABCE1 SNRPG ABCB7 SNRPF SNRPE SNRPD3 SNRPD1 SNRPB2 SNRPA1 SMU1 SMC4 SF3B5 SF3B4 SF3B3 SF3B6 SF3A3 SF1 SEH1L SEC61A1 SBDS SARS1 SAP30BP SACM1L RUVBL2 RTF2
RSL24D1 RRN3 RRM1 RPSA RPS8 RPS7 RPS6 RPS4X RPS3 RPS29 RPS28 RPS27A RPS23 RPS21 RPS20 RPS19 RPS16 RPS15A RPS15 RPS14 RPS12 RPS11 RPP38 RPLP0 RPL8
RPL7A RPL7 RPL6 RPL5 RPL37A RPL36A RPL36 RPL34 RPL32 RPL31 RPL30 RPL3 RPL27A RPL26 RPL23A RPL23 RPL21 RPL19 RPL18A RPL17 RPL15 RPL13 RPL12 RPL11 RPL10A
RPAP1 RPA3 RPA1 RHEB RGPD6 RGPD2 RCL1 RCC1 RAN RAD51 RACGAP1 RAC1 QARS1 PUF60 PSMD6 PSMD2 PSMC3 PSMB6 PSMB3 PSMB1 PSMA7 PSMA6 PSMA5 PSMA3 PSMA2
PSMA1 PRPF38A PRPF31 PRPF19 PRMT1 PRELID1 PRAMEF6 PPWD1 PPP1R7 PPIA POLR3B POLR3A POLR2K POLR2F POLR2C POLR2B POLR2A POLD1 PMF1 PLK4 PLK1 PKMYT1 PHF5A PHB2 PHB1
PHAX PELO PCYT1A PCNA PAFAH1B1 NUTF2 NUP160 NUBP1 NSL1 NSF NPLOC4 NPIPA5 NOP58 NOP16 SNU13 NEDD8 NCBP2 NCBP1 NCAPG2 NAT10 NARS1 CIAO3 NAA50 MFAP1 MED6
MED4 MED20 MED11 MCM2 MAT2A MARS1 MAK16 MAD2L1 LSM5 LSM3 LSM2 LRR1 LCE1E LAS1L KIF23 KIF18A KIF11 KANSL2 ISY1-RAB43 ISY1 INTS9 IMP3 IGBP1 IARS1 HSPE1
HSPA9 HNRNPK HMGCS1 H2BC15 H2BC7 H2BC3 HAUS1 GTPBP4 GTF2E2 GTF2E1 GSPT1 GPN2 GMPPB GINS4 GINS2 GINS1 GEMIN4 FAU CIAO2B FAM86B1 ESPL1 ERH ERCC3 EIF4A3 EIF4A1
EIF3B EIF3A EIF1AX EFL1 EEF2 DYNLRB1 DTL DNAJC9 DHFR DHDDS DENR DDX54 DDX49 DDX47 TSLIG1 DDOST YRDC DBR1 YARS1 DARS1 XAB2 CSNK1A1 WEE1 CSE1L WDR77
CRKL PRC1 FBXO5 POP5 FARSB PRMT5 IPO11 EIF5A PCBP1 TOP3A SPC25 CNOT3 PSMG4 EIF3D EIF3F NFE2L2 RPL13A RBM14 PSMB4 EFTUD2 CAPZB SMC1A INTS6 LTO1 SKA1
COPG1 MDN1 CDC16 PRPF8 NUF2 RPP21 OGT RPL7L1 GTF2B WDR75 PRPF4 PRELID3B RBMX WDR73 WDR18 TSR2 MYH9 CDC23 DONSON ACTL6A CENPW HAUS3 ZBTB35 SLC33A1 HAUS5
RPS13 LSM7 PTK2 ARMC7 RBBP4 ALYREF TOPBP1 SKP1 CHEK1 SEC13 PPP1R12A SUPT16H SPDL1 EIF2B2 DKC1 CCNA2 POLR3H CTDP1 RANGAP1 PSMD11 RPS18 ISCU ANKLE2 RAB7A NAA15
BYSL GUK1 RPL35 C19orf53 UTP4 UFC1 DHX37 DAD1 RPF2 EEF1A1 CENPM NIFK HNRNPU SNRNP27 HNRNPL ALG1 NUP85 VPS25 RRAGC COPS6 CLP1 COPZ1 SGO1 KAT8 POLA2
METAP2 HAUS4 RFC5 EPRS1 POLR2H SART3 RACK1 LSM4 POLR2G PDPK1 POP1 MED22 PSMA4 PRPF38B PNO1 RPN1 ORC6 VPS28 VARS1 GTF2A2 PSMB5 SRSF1 MED30 RPS5 MYC
DDX6 SNW1 EIF2S3 CDC5L RTCB INTS2 WDHD1 RIOK1 ELAC2 COPS2 DDX56 DDX39B ESCO2 CENPK SPCS3 RSL1D1 XRCC6 NIP7 RPL35A UTP20 DTYMK TTC27 ITGAV IPO13 MCM7
SNRNP200 RBX1 KCMF1 PSMD3 VIRMA SMC3 EIF2B3 SDAD1 PSMB2 KIN KNL1 SNAPC3 CHAF1A PSMC6 PDCD7 CRNKL1 GRPEL1 PFDN5 RPP30 UBA1 CDK7 SLU7 CMTR1 HYPK LYRM4
BRF2 NMD3 NOPCHAP1 NOP9 TBCA TRA2B UFL1 RBM17 CPSF2 NUP155 RFC4 INTS11 CHAF1B RMP64 UTP15 SNRNP25 KRR1 YBX1 SRBD1 SSU72 UTP25 CENPE HDAC3 UPF2 TRAPPC8
MTBP NEDD1 PPP1R8 DHX36 KPNB1 ZPR1 IMP4 GPN1 GGPS1 CENPN DUT PAK1IP1 YJU2 MED31 MCM5 EIF2B4 COPS8 ATP6V1E1 UBTF RBM25 ILF3 PRIM1 EIF3I GPKOW LCE1A
SNRPD2 EXOSC6 HSP90B1 NCAPH2 MCL1 NUDT21 NUP133 NVL CDC45 RPLP1 MED21 PGD RARS1 GMPS UTP6 GGTLC2 NSA2 POLE EXOSC4 AARS1 PES1 DDB1 HEATR1 GNL3 ATP6V1C1
POLR2D NAPA PPP2R3C ELL DYNLL1 RRP1 POLR2E PSMB7 DPH3 SCFD1 CDK9 NRF1 HAUS2 LARS1 INTS4 NDE1 DDX21 CHMP2A TFIP11 ECD ANAPC4 RRM2 EIF4E UPF1 PCBP2
ARHGEF7 CRCP CDT1 BUD23 ELOB MED28 CCT7 NOP56 THG1L ELP3 NUP93 TANGO6 USP14 UBE2H EXOSC7 CINP HTATSF1 UXT PGGT1B VEZT LUC7L3 HAUS7 RRS1 PAK2 SASS6
PPP1R11 CDC37 SFPQ POLR3F MCM4 FARSA DHX15 ELP4 ATMIN PAM16 ELP1 ASCC3 NOL9 PPP2CA USP39 GPS1 POLR2L DIMT1 KARS1 COPS4 LAMTOR3 PWP2 POLR1C DYNC1I2 DDX52
CEP192 TBC1D3F RPL18 CHMP6 COPA FCF1 WARS1 U2SURP MCM6 GOLGA6A EXOSC2 BOP1 SF3B2 MCRS1 AAMP PPP1CB TXNL4A CLNS1A SKA3 SF3A2 SF3A1 RUVBL1 RPS9 RPL14 RNMT
PSMD14 POLR2I NOC4L EIF1AD DYNC1H1 DDX10 CTNNBL1 CHERP CDC123 CCT2 TBP TARS1 RFC3 SRSF10 THOC7 CACTIN SIN3A VPS18 OSGEP NOP10 SNRNP35 LSG1 DDX18 XRCC5 PPP4C
SPRTN XRN2 CDC20 RPP14 SMARCB1 MTREX ARCN1 VPS53 AK6 POLR3K H2AC14 EIF6 WDR3 URB1 RABGGTA DHX9 PA2G4 GARS1 USPL1 DCTN6 TIMELESS EXOSC9 DDX20 SLC4A7 ATRIP
NUP50 PSMD4 TNPO1 RPLP2 TFRC NRBP1 TSG101 SDE2 NUS1 YPEL5 NAA38 RINT1 FNTA NUP62 MVK PGAM4 ATP1A1 DERL1 TRIAP1 NUBP2 GNL3L RRP9 THOC1 RRP12 GTF3C1
BUB3 FAM32A EXOSC3 TINF2 ALG11 CDC42 VPS16 PFDN2 FDX2 FIP1L1 NOL6 KIF18B U2AF2 TXNL4B SEC61G PLGLB2 RAE1 EIF3CL EIF2B5 BUB1B TRAPPC11 PPIL4 PPP2R1A UROD CCDC59
TUT1 ANAPC1 ZNF593 H2BC4 TUBGCP3 BUD31 H3C13 ACTB H2BC9 GTF2H2C ANAPC2 MTOR POLE2 SAP18 PWP1 YKT6 RPA2 ZCCHC9 TEX10 POP7 ALDOA RBM8A RPS24 HAUS8 RNF20
LSM11 PPAN MMS19 WTAP PABPN1 NUP58 RABGGTB AKIRIN2 PSMD13 PSMG3 DCTN2 SMC6 TPR SUPT6H POLR3C SYMPK BRIX1 PFN1 EIF3E AFG2B HNRNPM SON RPL38 PTBP1 ABT1
TIMM9 ETF1 TBCB WBP11 DDX41 LONP1 RPL27 RPL4 MZT1 NDC80 UTP18 INTS13 NRDE2 MAX DSN1 CHMP4B ADSS2 ATP6V1H YAE1 TUBGCP5 SRSF11 NCAPD3 AFG3L2 POLD2 CUL3
RPS2 ARPC3 UFM1 ANAPC5 HAUS6 DNTTIP2 FSAF1 RFC2 THOC3 ICE1 ELP2 NGDN MPHOSPH10 WDR70 H2AC15 ICE2 DDX59 VPS37A NPM1 NOC2L RPAP2 PMF1-BGLAP CDC26 729574 MCM3AP
CTCF ARHGAP11A RBBP5 ACTR5 EIF3C PREB USP7 SNAPC2 URI1 PIK3R4 H3C14 PCID2 LSM10 ABCF1 CHMP7 CSTF3 UBE2N GEMIN5 ZMAT2 TUBGCP6 TNPO3 MAEA RIOK2 AP2M1 PRPF3
SSRP1 SNRNP70 POLR1B MESD RPN2 ALG14 PRPF18 NCAPG CHORDC1 NDOR1 MED9 GART NOL10 SSB PCF11 POLA1 RTRAF CDK11A TP53RK ALG5 NAA20 ATP6V1G1 ATP6AP2 VPS41 BRAT1
H2BC13 DHX8 LTV1 FMC1-LUC7L2 ARPC2 SRP9 THOC5 CWC22 NUP43 METTL14 INO80 NLE1 BRF1 EIF4G2 MYBBP1A AFG2A SF3B1 SSX4 GNL2 ECT2 H2AC16 AHCTF1 ATP6V1D DCTN5 NHP2
DNAJA3 CCAR1 HARS1 RRP7A DNAJC17 DHFR2 ELOC BET1 LIN52 TUBGCP2 EIF5 ERCC2 ADSL HJURP UBA2 CCNH MAGOH HNRNPC RPRD1B DMAP1 PDRG1 SUMO2 ETFRF1 POLD3 SRSF6
NUDT4 SNAPC1 DHX16 PDS5B KIF4A PDCL SENP6 TOP1 GBF1 SRP68 DR1 RMP24 PSMC4 TRAPPC2 BNIP1 CCT5 SMC2 ZNHIT2 IARS2 KRT86 NELFCD LAGE3 GTF2H4 PMPCB MANF
RPL28 KANSL3 MED17 NR2C2AP TRMT5 EDC4 RRAGA NOTCH2NLA PNMA6A SNRPB MASTL NOP14 DDX11 STAG2 PDCD11 SGO2 CLASRP NUP205 SART1 BCAS2 WDR12 KRTAP4-11 SLC9B1 NCAPH LIN9
DDX51 GFER COPE STIL CDC6 RNGTT TARDBP CHCHD4 PPP1R15B SETD1A FNTB NOL12 CIAO1 MCM3 NOP2 SAMM50 NOL8 RBBP6 ACTR3 CENPC DCTN3 SPCS2 NOL7 TRIP13 PPP1R2
CSK UBB CMPK1 WDR7 UBE2C ELMO2 ARHGAP11B SEC63 GTF2F1 RBM19 BUB1 UTP11 MEPCE TPRKB RNF8 PPIL1 POP4 ANLN PFDN1 RFT1 IDH3A RPS25 TOMM40 CENPA MSTO1
IPO9 POMP TMA16 MMS22L EIF2S1 TIMM44 PAPOLA PISD RPTOR EXOC3 NFYB VHL EIF3M ACTR8 INTS8 PSMD1 WDR5 ISG20L2 TRAPPC5 NCAPD2 VPS29 HYOU1 GPN3 TMEM258 NFS1
RBM10 STX18 PLRG1 POC1A YEATS4 MPRIP RBM18 BANP HGS SUPT5H HMGCR SRCAP RPL22 TBCD NKAP PTDSS1 PSMD12 NUP98 ESF1 SHQ1 EMC7 NUP107 IMPDH2 KCTD9 WDR36
SKA2 TAPT1 EIF4G1 POLR3E ATP5PF RAD17 MRTO4 VBP1 RIMBP3B RBM39 TTI2 CDS2 RPRD2 CLSPN UTP14A WDR26 CEBPZ SRP14 TTC1 ILK SMNDC1 CENPI MRGBP INCENP RRP15
GTF2H1 TPX2 CPSF1 RPP40 PYROXD1 PPIP5K2 UBE2S CCNB1 PPIE GEMIN8 NOB1 AHCYL1 DDX27 PRPF40A HSD17B12 ATP5PO AURKA MLST8 TOE1 TOMM22 KTI12 MCPH1 ARFRP1 DGCR8 BCCIP
KRTAP5-6 EIF5B LSM6 HINFP CDK5RAP3 LMNB1 EFR3A MED10 EXOSC5 STRAP CCT4 MSL1 ANKMY2 SYS1 PSMD7 GINS3 PIK3C3 SUGT1 HSCB PSMC1 SRF RPE ATP6V0B TAF6 CD86
TIPIN ALG13 RBM22 DHX33 LCE1F NUMA1 HBS1L LIMS3 IDI1 MED27 LIN28B CDC73 AIFM1 CTU1 GTF2A1 H2AC20 SNAPC4 RPAP3 TVP23C-CDRT4 FKBP1A XPO1 SEM1 UBE2D3 INTS7 PFDN6
GGTLC1 SUDS3 TTI1 KRTAP9-2 EIF3J WDR74 NPAT DCAF15 WDR82 EAF1 UFD1 MCTS1 ZC3H8 RNF113A SRPRA TACC3 ELP5 TIMM13 ACO2 INTS12 MARK2 OSBP EAPP CHTF18 USP17L5
PLA2G10 H2AC17 USP36 DPAGT1 TSEN54 UBE2L3 DDX46 INTS15 MED14 GAK NUCLEOLIN HUWE1 NUDC SPANXA2 DNAAF10 EIF2S2 H2BC11 GABPA ATP6AP1 SEC61B COX19 PNN PCM1 H2BC6 MED1
VPS39 PPA1 H2AC18 ELAVL1 PRPF6 RAD21 ACTG1 ZNG1A HSPA5 DDX23 DROSHA KRTAP4-2 POLR1A UBE2NL LARP1 NUP214 ZNF207 ANAPC15 AATF NUP54 TIMM10 GRWD1 MAP1LC3B SRFBP1 ZNF492
MT1E MED7 TXN SLBP SRRT DDX55 METTL16 TRIM48 EIF5AL1 PPP1R10 RAD1 KRTAP4-8 ZNG1C C12orf75 KRTAP5-10 POTEI NOM1 CTR9 RBBP8 VPS33A SPAG5 SRPRB HMGA1 EIF1 RPL24
EXOSC8 NUFIP1 HCFC1 MIX23 OSTC TIMM29 RBMXL1 TSLIG3B POTEJ RANBP1 MAGED4B H3-4 RASA4 KRTAP9-4 BARD1 ZNF143 SLC35B1 ZNF335 RNPS1 MED26 NDC1 RNASEK PGK1 TELO2 URB2
PTMA RAPGEF1 EIF4E2 C1D IPO7 USP8 TAF1C YJU2B FNDC3B MBTPS1 DNAJC8 MMGT1 LEMD2 SURF6 TGS1 H3C15 CENPT SSX2 SDHC SLC7A6OS ITGB5 GEMIN6 INTS14 MIS12 UBC
ZNF830 AIRIM PDCD2 YY1 ARID4B UBAP1 CDCA2 LIN37 NUP88 EIF4B VPS50 CSTF1 YTHDC1 CDC40 YWHAE ZBTB17 DNAJA1 EGR2 MBIP PLCZ1 CPSF6 RRP36 PIGB GTF3C2 ASH2L
UNC45A RFC1 BTAF1 ANAPC11 URM1 SLC39A7 ATXN10 METAP1 NKAPD1 RNPC3 NAA25 ZMAT5 DDX1 SUCLA2 NEK1 DHPS PPP3CB HNRNPA2B1 ALG6 VCL DDX24 FLCN LAMTOR4 SKIC8 PDZD8
TUBG2 VPS13D DDTL STT3A POC1B-GALNT4 TNS3 COASY SRRM2 LCE3D SCGB1C1 RAB1B MED18 TBCC H2BC8 MIS18BP1 HSPA8 DOHH SUB1 INTS3 IGF1R HIKESHI EBNA1BP2 CBX3 BLOC1S2 SEC62
NELFA PRAC1 RTF1 INO80B ATP6V1F STEEP1 NFYC SAFB NAA10 TCP11X2 KIF2A TRMT10A DCP2 ORC1 EIF3G ZNF98 POLR1D TUT7 LIMS1 FAM156A SNRNP40 VDAC1 SNRPC TOP3B RAP1B
TCEAL3 CHMP3 ORC3 H2AC19 SCARF1 NSMCE3 PELP1 IMMT DSCR4 GSTT2B TIMM22 TRRAP TAF10 KLHL22 RPS10 NELFB BLM EEF2KMT TBC1D28 BORA OPA1 ELP6 RAD9A EEF1B2 THAP1
MCMBP NCKAP5L PIGK FAM120A2P TAF1B DDX17 GAR1 LGALS9C TAF7 VRK1 LCE2C MGAT1 ASF1A RHOQ EWSR1 ATP5PD ALG8 ARPP19 DIP2B MGA ING3 CNGA1 FERMT2 SPINK14 ZNF674
ERGIC2 CDCA8 CIAPIN1 HMGB3 EMC3 PCBD2 THOC6 GCSH PSMG2 PGBD3 DOLPP1 SAE1 PRDM10 TRPM7 EEF1G TMED10 DRD5 SLC25A3 ARL8B CAPRIN1 TAS2R46 H2AC6 WDR25 TIAL1 CYB5R4
SCD VMP1 CDRT15 NACA SVBP ERCC6-PGBD3 RAMAC APBB1IP CPSF4 PSMC5 OXA1L SBNO1 PMPCA TTK CCDC86 BRAF GNB1L CEP44 MBTPS2 BCLAF1 GOLT1B MED8 WDR55 STX5 FBL
DDX3X NRAS MAD2L2 PGAM1 COMMD3 WDR24 TMEM183A RPS6KA3 AQP12B RTTN MAGEA2 LIN7C USP37 SRC FCGR1A WNT6 CCND3 INTS1 PSMD8 UBE2V1 MFN2 DIS3 GRB2 GTF3A RGPD1
FAM91A1 CNOT1 MPPE1 DPY30 PAPPA CENPL ACAT1 ESS2 ZNF407 NUP42 BMPR1A LTF TAF2 PCNP HASPIN BTF3 INTS5 TMEM167A NCK1 RIC1 CENATAC CRCT1 H4C2 EMC2 IL1RAPL2
RBM4 ARMCX5 ORM1 ZNF431 CCDC144A DGCR6L MAGED4 VDAC2 SNF8 CLDN1 F8A3 PRKAR1A ELF2 DPH1 PKM UGP2 BORCS5 NDUFC2-KCTD14 MRPS10 PTPN1 SYF2 SMARCE1 LYZL2 UTP3 OIP5
RANBP3 MEAF6 DHX38 SMC5 CNOT9 LCN1 LPCAT3 KXD1 RPAIN TLN1 CHD4 FAM168A GIGYF2 CHTF8 ATP5F1A ACTR3C FAAP24 ZC3H13 PSMC2 XPO5 TAF8 SMG5 DNAJB11 PIM1 NMI
CELSR2 PPIL2 INO80C TNFSF13 HNRNPA1L2 PIGO ANO3 SSX1 BRD8 TRAM1L1 MNAT1 HEXIM1 KMT2B SRSF5 KNSTRN SPCS1 GTF3C5 RILP PRAME TERF1 LCE5A MEIS3 PPP2R2A AP3S1 SLC25A41
MRPL34 SSX5 CDAN1 CEPT1 ATP5F1D ZBTB11 HNRNPH1 H2BC18 DEFB114 ORC5 RNF4 CDC25B SCAF1 SUMO4 RAD51C RSPH9 DEFB103A MTMR6 DCPH1 LUM THAP12 ADH5 ILF2 FPGS RAD52
RBMX2 XCL1 KAT5 ARL5B ZNF559 FAM86C1P EIF4ENIF1 KCTD10 DOCK7 NUP35 CLTC ITGAX ATP5MG TUBB2B H2AJ CBLL1 RBM42 H2AC12 ZBTB41 NPHP3 NSMCE2 SNX6 OTOP1 TADA2A WAC
CCS RNF103-CHMP3 TFDP1 SDHD GLRX3 RAB5A LCE2A UTP23 PPP2R5C REV3L

Screen: Cell-essential genes in NCI-H1755
Genes with a Scaled Bayesian Factor (BF) greater than 0 were identified as fitness genes (hits) for this cell line in this CRISPR screen. The modified BAGEL analysis computed gene-level BFs by the sgRNAs by averaging them instead of summing them. A 5% FDR threshold was used.
Cells: NCI-H1755 (Lung Adenocarcinoma Cell Line)
Setup: Timecourse, 14 Days
Phenotype: cell proliferation
